# NVP-BHG712_NCI-H2122

Organism: Homo sapiens
Source: Harmonizome dataset Tahoe Therapeutics Tahoe 100M Perturbation Atlas
Set type: drug perturbation
Association: gene-drug perturbation associations by differential expression of gene following drug perturbation
Measurement: gene expression by RNA-seq

NVP-BHG712 perturbation in NCI-H2122 cell line (Tahoe Therapeutics)

Increased expression (100):
IGF2, KYNU, ERO1A, LOC112694756, PDE4D, AGAP1, BACE2, CD55, TXNRD1, MMAB, ITGA2, ERRFI1, SLC38A2, ATXN1, NKD1, GBE1, AGPAT5, LIMCH1, HERC4, NEDD4L, HIVEP2, SAMD4A, PSD3, DOCK4, MYOF,
UBE2E2, NFAT5, CMIP, MAML3, RNF213, HNRNPH1, LMO7, TBC1D8, SEMA3C, ATP2C2, PLOD2, SERPINA1, IFITM1, PDE3A, ABHD17C, OSMR, FN1, ARHGAP5, EGFR, PRRC2C, GPC6, SBNO1, VCL, HECTD1, AKAP13,
RPS12, ITPRID2, TUSC3, GULP1, CDK13, SMYD3, BCAR3, ABTB2, BRD2, CDYL, GNB1, SMAD3, ARIH1, NRF1, ITPR2, IGF1R, PRKCA, STK4, RUNX1, TBL1XR1, SERPINA3, SQSTM1, CAP1, SIK3, YTHDC1,
HSP90B1, PARD3, AGO2, SMOC1, DST, ENO1, MAPK8, RPS16, TOP1, ANO6, INPP4B, METTL15, SMURF2, GOLGA3, SPTBN1, GLS2, ARHGAP21, RALGAPA2, EMP1, IRAK2, LMNA, PTPRK, NHSL1, CAPN2, DSPP

Decreased expression (100):
IFIT2, GAPDH, TMSB10, MDM2, FTL, SRPK2, PABPC1, TAX1BP1, DICER1, NAMPT, TRA2A, IFIT3, B4GALT5, TPT1, GOLGA4, MAP4K5, NPTN, LAMB3, NR3C1, PTK2, MAP4K4, OGA, H3-3B, ACVR1, ERC2,
MARCHF6, ACSL3, CEACAM5, S100A10, PTPN12, CEACAM6, PTMA, RAB1A, UBC, EPS8, YWHAZ, KTN1, S100A6, FHIP1A, KDM6A, SEMA3A, RPS19, CYP1B1, CAPZA1, UBR5, KMT2C, RPS24, ZC3HAV1, DLG1, AP3B1,
IQGAP1, RAB8B, RPL12, RAB3GAP1, KMT2E, SPAG9, STAU1, RNF24, RB1CC1, KDM5B, RNF149, TMSB4X, MEF2A, IFIH1, CD2AP, RBFOX2, NEK7, NKTR, RAP1B, SSH2, SLC38A1, DENND4C, USP9X, HSPA9, NPEPPS,
VIM, HSPA5, MTDH, KRT17, MAP3K2, GCLC, SERPINE1, FNDC3A, SMCHD1, TXNIP, TNIP1, ARID4B, ELF3, CNOT2, POLR2A, SOD2, PICALM, PKM, MKLN1, RBM39, RAB10, GPBP1L1, ADAM17, BIRC6, FNDC3B
